Organism: Homo sapiens
Source: Enrichr library RummaGEO DrugPerturbations 2025
Set type: genes differentially expressed after treatment with a drug or compound
Resource: https://rummageo.com/

Up-regulated or higher (1166):
A2M, ABCA8, ABCB4, ABCC9, ABCD2, ABI3BP, ACAN, ACAP1, ACE, ACKR1, ACP5, ACSL4, ACSL5, ACTA1, ACTA2, ACTC1, ACTG1, ACTG2, ACTR2, ACVRL1, ADA2, ADAM12, ADAM19, ADAM23, ADAMDEC1,
ADAMTS12, ADAMTS18, ADAMTS2, ADAMTS5, ADCY5, ADCYAP1, ADGRA2, ADGRE1, ADGRE5, ADGRF5, ADGRL3, ADGRL4, ADORA2A, ADRA2A, AEBP1, AGXT, AHR, AIF1, AIM2, AKNA, AKR1B1, ALOX15, ALOX5AP, AMIGO2, ANGPTL1,
ANGPTL2, ANGPTL7, ANK1, ANK2, ANKRD44, ANPEP, ANTXR2, ANXA6, AOAH, AOC3, APBB1IP, APLN, APLNR, APOBEC3C, APOBEC3D, APOBEC3G, APOD, APOL1, APOL3, APOL4, APOL6, ARHGAP15, ARHGAP25, ARHGAP45, ARHGAP9,
ARHGDIB, ARHGEF6, ARL6IP1, ARL6IP5, ARPC1B, ARPC3, ARRDC5, ART3, ASPRV1, ATM, ATP1A3, ATP5F1E, ATP6AP2, ATP8B2, B2M, BCL2A1, BEND4, BFSP2, BHLHE22, BIN2, BIRC3, BIVM-ERCC5, BOLA2B, BST2, BTK,
BTLA, C11orf96, C14orf39, C1D, C1QA, C1QB, C1QC, C1QTNF5, C1R, C1S, C3, C3AR1, C5orf58, CALHM6, CALR, CALU, CAMK4, CAP1, CARD11, CARD16, CARMIL2, CASQ2, CAV1, CCDC141, CCDC80,
CCL13, CCL14, CCL18, CCL19, CCL21, CCL22, CCL23, CCL3, CCL3L1, CCL4, CCL4L2, CCL5, CCL8, CCN2, CCN5, CCR2, CCR5, CCR6, CCR7, CCRL2, CD160, CD163, CD163L1, CD180, CD1B,
CD1C, CD1E, CD2, CD209, CD22, CD226, CD244, CD247, CD248, CD27, CD274, CD276, CD28, CD300LF, CD300LG, CD34, CD36, CD37, CD38, CD3D, CD3E, CD4, CD40, CD40LG, CD47,
CD48, CD5, CD52, CD53, CD59, CD6, CD63, CD68, CD69, CD70, CD74, CD79A, CD80, CD83, CD84, CD8A, CD8B, CD93, CD96, CDC42EP3, CDH11, CDH2, CEACAM16, CEACAM21, CELF2,
CFB, CFH, CFI, CGAS, CH25H, CHI3L2, CHIT1, CHN1, CHRDL1, CHRNA6, CHST11, CHTF8, CLEC10A, CLEC12A, CLEC14A, CLEC2D, CLEC4C, CLEC4E, CLEC7A, CLEC9A, CLIC2, CLSTN1, CLU, CNN1, CNN3,
CNOT6, COL10A1, COL11A1, COL12A1, COL14A1, COL15A1, COL1A1, COL1A2, COL3A1, COL4A1, COL4A2, COL4A4, COL5A2, COL6A1, COL6A2, COL6A3, COL6A5, COL6A6, COLEC12, COMP, CORIN, CORO1A, COTL1, CPA4, CPE,
CPVL, CPXM1, CPZ, CR1, CREB3L1, CRIM1, CRISPLD2, CRNN, CRTAM, CSF2RA, CSF2RB, CSF3R, CSGALNACT1, CSMD1, CSRP1, CST3, CST7, CTHRC1, CTLA4, CTSB, CTSC, CTSG, CTSK, CTSL, CTSS,
CTSZ, CXCL1, CXCL10, CXCL11, CXCL12, CXCL13, CXCL9, CXCR3, CXCR4, CXXC1, CYBA, CYBB, CYBRD1, CYFIP2, CYP2S1, CYP4V2, CYP7B1, CYS1, CYSLTR2, CYTH4, CYTIP, DAB2, DACT1, DAZL, DCANP1,
DCHS1, DCN, DEFB4A, DEFB4B, DENND5A, DES, DHRS7, DIPK2B, DISC1, DLGAP3, DMXL2, DNAJA1, DOCK10, DOCK11, DOCK2, DOCK8, DOK1, DOK2, DPP4, DPT, DPYD, DPYSL2, DSG2, DTHD1, DUSP4,
DYSF, ECEL1, ECM1, EEF1A1, EGFL6, EGLN2, EIF5AL1, ELOVL5, EMILIN1, EMILIN2, EMP3, ENG, ENO1, ENPEP, ENPP2, ENPP4, EOMES, EPHA3, EPHB2, EPSTI1, ERLN, ERMN, ESAM, ETS1, ETV1,
EVI2B, F13A1, F2R, F5, F8A2, F8A3, FABP5, FADS2, FASLG, FAT4, FBLN1, FBLN2, FBLN5, FBN1, FBN2, FCER1G, FCGR1A, FCGR2A, FCGR2B, FCMR, FCRL1, FCRL3, FCRL5, FERMT2, FERMT3,
FGFR1, FGL2, FKBP10, FKBP7, FLG, FLG2, FLII, FLNA, FLNC, FLT1, FLT3, FMNL1, FMNL3, FMO3, FMOD, FN1, FNDC1, FOLR2, FOXP3, FOXS1, FPR3, FSCN1, FSTL1, FTH1, FTL,
FUT7, FYB1, FZD1, GAPDH, GASK1B, GBP1, GBP4, GBP5, GDF10, GDF15, GDF6, GFRA1, GFRA3, GGT5, GIMAP2, GIMAP4, GIMAP5, GIMAP6, GIMAP7, GIMAP8, GJA1, GJA9, GJB2, GLMN, GMFG,
GNAI2, GPC3, GPM6A, GPR141, GPR15, GPR152, GPR171, GPR174, GPR55, GPR65, GPRIN3, GRAPL, GRIA3, GSDME, GSN, GSTM1, GUCY1A1, GUCY1B1, GYG1, GYPC, GZMA, GZMB, GZMH, GZMK, H1-5,
H2AC11, H2AC12, H2AC14, H2AC19, H2AC20, H2AC4, H2AC6, H2AC7, H2BC11, H2BC12, H2BC13, H2BC14, H2BC15, H2BC17, H2BC18, H2BC3, H2BC4, H2BC5, H2BC9, H3-3B, H3-4, H3C13, H3C7, H4C15, HAS2,
HAVCR1, HBA2, HBB, HCLS1, HCST, HECA, HEG1, HERC5, HLA-A, HLA-B, HLA-C, HLA-DMA, HLA-DMB, HLA-DOA, HLA-DPA1, HLA-DQA1, HLA-DQB2, HLA-DRA, HLA-DRB1, HLA-DRB3, HLA-DRB4, HLA-E, HMCN1, HMGA2, HNRNPC,
HOOK2, HS3ST3A1, HSH2D, HSPA5, HSPA8, HSPG2, HTRA1, HTRA3, ICAM1, ICAM3, ICOS, IDO1, IFI27, IFI30, IFI44, IFI44L, IFIT1, IFIT3, IFITM1, IFITM2, IFITM3, IFNE, IFNG, IGF1, IGF2,
IGFBP4, IGFBP6, IGFBP7, IGFL1, IKZF1, IKZF3, IL10, IL10RA, IL12B, IL12RB1, IL15, IL16, IL24, IL2RA, IL2RG, IL32, IL33, IL4I1, IL6ST, IL7R, IL9R, INA, IPCEF1, IRF8, ISLR,
ITGA1, ITGA4, ITGA8, ITGAD, ITGAL, ITGAM, ITGAX, ITGB1, ITGB2, ITGB3, ITGBL1, ITK, ITM2C, ITPR1, IVL, JAK3, JAKMIP1, JAM2, JAML, JCAD, JCHAIN, KCNA2, KCNA3, KCNA6, KCNAB1,
KDR, KLF1, KLHL5, KLHL6, KLRB1, KLRC1, KLRC3, KLRC4, KLRC4-KLRK1, KLRD1, KLRF1, KLRG1, KLRK1, KPNA2, KRT14, KRT16, KRT17, KRT25, KRT6A, KRT6B, KRT6C, KRT75, KRT85, KRTAP5-2, LAIR1,
LAMA2, LAMA4, LAMC1, LAMP3, LAMP5, LAP3, LAPTM4A, LAPTM5, LAX1, LCE3D, LCK, LCNL1, LCP2, LDB2, LDHA, LDHB, LGALS3, LGALS3BP, LGALS9, LGALS9C, LGI2, LGMN, LGR5, LILRA1, LILRA2,
LILRA5, LILRB1, LILRB2, LILRB4, LILRB5, LIMD2, LITAF, LIX1L, LOC102724971, LOX, LPAR4, LPL, LRRC15, LRRC18, LRRC32, LRTM1, LTA, LTB, LTBP1, LTF, LUM, LY86, LY9, LY96, LYN,
LYVE1, LYZ, MAP4K1, MASP1, MAT2B, MCAM, MCTP1, MEF2C, MEGF10, METAP1, MFAP4, MINDY4, MKX, MMP1, MMP11, MMP12, MMP2, MMP9, MMRN1, MN1, MNDA, MOCS1, MOGAT2, MPEG1, MRC1,
MS4A1, MS4A14, MS4A2, MS4A4A, MS4A6A, MS4A7, MSN, MSR1, MT1F, MTHFD2, MUC12, MUCL1, MX1, MX2, MXRA5, MYCBP2, MYH11, MYH8, MYL12A, MYL12B, MYL9, MYLK, MYO1B, MYO1F, MYO1G,
MYO7A, MYOC, MYT1L, NABP1, NCKAP1L, NCOA4, NCOA7, NCOR2, NCR1, NDNF, NDUFA2, NDUFB9, NEDD9, NEFM, NELL2, NHSL2, NIBAN1, NIBAN3, NID1, NID2, NKG7, NLGN4X, NLRC3, NLRP3, NOTCH2NLR,
NPC2, NR2F2, NR5A2, NRIP1, NRP1, NRP2, NT5C1A, NT5E, NTRK1, NTRK2, OAS1, OAS2, OASL, OLFM1, OLFML1, OLFML2B, OLFML3, OLR1, OPRL1, OR4F21, OR4F3, OR52N4, P2RX1, P2RY10, P2RY8,
PACSIN1, PADI1, PARM1, PARP14, PARP15, PCBP1, PCDH12, PCDH18, PCOLCE, PCP4, PDCD1, PDCD1LG2, PDE3A, PDE3B, PDGFD, PDGFRA, PDGFRB, PDGFRL, PDIA3, PFN1, PGA3, PGAM4, PGK1, PGM5, PI15,
PI16, PIK3AP1, PIK3CG, PIKFYVE, PITX1, PLA1A, PLA2G2D, PLAC8, PLCB2, PLCL2, PLD4, PLEK, PLEKHO1, PLIN4, PLN, PLP1, PLPP1, PLPP3, PLPP6, PLPPR2, PLPPR4, PLSCR1, PLSCR4, PLVAP, PLXNC1,
PLXND1, PMEL, POTEF, POU2AF1, PPIA, PPIAL4E, PPIB, PPP1R16B, PPP1R3G, PPT1, PRB4, PRCP, PREX1, PREX2, PRKACB, PRKCQ, PRND, PRR9, PRRX1, PRSS23, PRSS35, PRUNE2, PSMB10, PSMB9, PTAFR,
PTGDS, PTH2R, PTPN22, PTPN7, PTPRB, PTPRC, PTPRCAP, PTPRJ, PTPRM, PXDN, PYHIN1, PZP, RAB19, RAB33A, RAC2, RAMP3, RAN, RASAL3, RASGRP2, RASGRP3, RASSF2, RBP5, RCSD1, RELN, RERGL,
RFLNB, RFTN1, RGS1, RGS18, RGS4, RGS5, RHAG, RHCE, RHOG, RIMBP3, RIPOR2, RLN1, RNASE1, RNF157, RPL11, RPL15, RPL17-C18orf32, RPL18A, RPL19, RPL21, RPL23A, RPL26, RPL27A, RPL29, RPL32,
RPL36, RPL36A-HNRNPH2, RPL37, RPL41, RPL8, RPL9, RPLP0, RPLP1, RPS10, RPS12, RPS14, RPS15A, RPS17, RPS18, RPS2, RPS21, RPS27, RPS27A, RPS4X, RPS5, RPS6, RPSA, RUBCNL, RUMY4, RYR2,
S100A2, S100A4, S100A6, S100A7, S100A7A, S100A8, S100A9, S100B, S1PR1, S1PR4, SACS, SALL1, SAMD3, SAMD9, SAMD9L, SAMHD1, SAMSN1, SARAF, SASH3, SCARB2, SCD, SCGB1D1, SCML4, SCN1B, SCN3A,
SCN7A, SCO2, SCUBE3, SDCBP, SDHD, SDK1, SEC24D, SEL1L3, SELE, SELENOP, SELL, SELPLG, SEPSECS, SEPTIN1, SEPTIN6, SERPINA1, SERPINA3, SERPINB3, SERPINB4, SERPINB9, SERPINE2, SERPINF1, SERPING1, SERPINH1, SERPINI1,
SET, SFRP2, SFTPA2, SH2D1A, SHISA5, SHISAL2A, SHOX, SIGLEC1, SIGLEC14, SIGLEC5, SIRPB2, SIRPG, SKAP1, SLAMF1, SLAMF6, SLAMF7, SLAMF8, SLC12A1, SLC12A2, SLC12A3, SLC15A3, SLC16A1, SLC17A5, SLC20A1, SLC25A3,
SLC26A2, SLC2A3, SLC34A2, SLC39A6, SLC39A7, SLC40A1, SLC51B, SLC6A20, SLC7A5, SLC7A7, SLCO2B1, SLCO5A1, SLFN11, SLFN12L, SLFN13, SLFN14, SLFN5, SLIT2, SLIT3, SMTNL1, SNED1, SOAT1, SOD1, SOD2, SORL1,
SOS1, SPACA5, SPARC, SPARCL1, SPATA31C1, SPATA31C2, SPDYE14, SPIB, SPOCK1, SPOCK2, SPON1, SPRED1, SPRR1A, SPRR1B, SPRR2G, SRGN, SRP14, SRPX, ST3GAL5, ST6GAL1, ST6GALNAC1, ST8SIA4, STAB1, STAB2, STARD8,
STAT1, STAT4, STEAP1B, STEAP4, STOM, SULF1, SULF2, SUMO2, SV2B, SVEP1, SYNM, SYT12, TAB2, TAGAP, TAGLN, TARP, TAS2R30, TAS2R50, TBC1D1, TBC1D9, TBX21, TBX5, TBXAS1, TCHH, TCL1A,
TCN2, TEK, TENM3, TENT5C, TESPA1, TFEC, TFPI, TGFBR1, TGFBR2, THBS1, THBS4, THEMIS, THSD7A, THY1, TIFAB, TIGIT, TIMD4, TIMP1, TIMP2, TIMP3, TLCD5, TLR1, TLR4, TLR7, TLR8,
TM9SF1, TMC8, TMED10, TMEM119, TMEM135, TMEM176B, TMEM37, TMSB10, TMSB4X, TNFAIP6, TNFRSF10B, TNFRSF13B, TNFRSF1B, TNFRSF21, TNFRSF4, TNFRSF9, TNFSF9, TNIK, TNN, TNNC1, TNXB, TOX, TOX4, TPI1, TPSAB1,
TPSB2, TPT1, TRABD2A, TRAF1, TRAF3IP3, TRAF5, TRANK1, TRAT1, TREM2, TREML1, TREML2, TRIM22, TRPA1, TRPV2, TSPAN7, TTLL13, TTR, TUBA1A, TUBA1B, TUBA1C, TUBB, TUBB2B, TUBB3, TXN2, TXNDC5,
TYROBP, TYRP1, UBA52, UBASH3A, UBB, UBC, UBD, UCP2, ULBP2, UQCRB, USP17L22, VAV1, VCAM1, VCAN, VIM, VNN2, VPS72, VWF, WARS1, WAS, WDFY4, WIPF1, WNT5A, XCL1, XCL2,
XRCC6, YWHAB, YWHAQ, ZAP70, ZBED2, ZBP1, ZCCHC18, ZEB2, ZNF124, ZNF267, ZNF280B, ZNF395, ZNF521, ZNF708, ZNF738, ZNF831

Down-regulated or lower (1173):
A2ML1, AACS, AADACL2, ABCA5, ABCA7, ABCB11, ABCC3, ABHD6, ABLIM1, ABLIM2, ACAD9, ACADL, ACADVL, ACAP3, ACBD4, ACP6, ACSBG1, ACSF2, ACSL1, ACTR1B, ACTR5, ADAM15, ADAMTS17, ADAMTSL3, ADCK5,
ADGRB1, ADGRF4, ADGRG1, ADGRG6, AFDN, AGAP3, AGAP9, AGER, AGFG2, AGR3, AHCYL2, AHDC1, AHNAK2, AJUBA, AK7, AKAP17A, AKAP8, AKAP8L, AKT2, ALAD, ALDH3A2, ALDH3B2, ALOX12B, ALOXE3, ALS2CL,
AMPD3, ANAPC2, ANK3, ANKRD11, ANKRD18A, ANKRD18B, ANKRD20A1, ANKRD22, ANKRD23, ANKRD35, ANKZF1, ANO1, ANO8, ANO9, ANXA8L1, AOPEP, AP1G2, AP4M1, AP5Z1, APPL2, AQP3, ARFGAP1, ARGLU1, ARHGAP23, ARHGAP27,
ARHGAP32, ARHGAP33, ARHGAP39, ARHGAP40, ARHGEF10, ARHGEF10L, ARHGEF16, ARHGEF19, ARHGEF26, ARHGEF28, ARHGEF35, ARHGEF37, ARHGEF4, ARHGEF5, ARL17B, ASAP2, ASAP3, ASPG, ATAD3A, ATAD3B, ATF3, ATF6B, ATF7-NPFF, ATG16L2, ATG4D,
ATP10B, ATP13A4, ATP13A5, ATP2A1, ATP2C2, ATP6V1B1, ATP6V1C2, B4GALNT3, BAG1, BAIAP2, BAIAP2L1, BBOX1, BCL11A, BEST2, BICD2, BICDL1, BICDL2, BNIPL, BOC, BORCS8-MEF2B, BRD9, BRF1, BSDC1, BSPRY, BTC,
BUB1B-PAK6, C1orf21, C1orf35, C21orf58, C3orf52, C4B, CA12, CA9, CACNA1H, CACNB3, CALCOCO1, CALML6, CALN1, CAMK1D, CAMK2B, CAMKK1, CAMSAP3, CAMTA2, CAPN1, CAPN10, CAPN3, CAPZA3, CARD14, CARMIL3, CASP14,
CASZ1, CC2D1A, CCDC12, CCDC137, CCDC146, CCDC159, CCDC183, CCDC191, CCDC40, CCDC9, CCDC93, CCL27, CCNL2, CD163L1, CD207, CD44, CDC42BPG, CDH22, CDH4, CDHR1, CDK10, CDK11A, CDK11B, CDK3, CDK5RAP3,
CEACAM7, CELSR1, CELSR2, CENATAC, CENPT, CENPU, CEP131, CEP170B, CEP250, CERS3, CERS4, CERS6, CES4A, CFAP144, CFAP44, CFAP70, CFAP73, CFDP1, CFTR, CGN, CHAF1A, CHKB, CHMP6, CHP2, CIART,
CIMAP1C, CKB, CLASP1, CLASRP, CLCN7, CLEC18A, CLEC2A, CLHC1, CLIP1, CLIP4, CLK3, CLTB, CLUH, CMYA5, CNKSR1, CNKSR3, CNOT12, CNOT3, CNTNAP3, CNTNAP3B, CNTNAP3C, CNTROB, COBL, COL11A2, COL16A1,
COL17A1, COL21A1, COL27A1, COL4A5, COL4A6, COL5A3, COL7A1, COL9A3, COPS7B, COQ8A, CORIN, CPA4, CPNE7, CPNE9, CPSF1, CPT1B, CRACDL, CRAMP1, CREBZF, CRHR1, CRIP2, CROCC, CRY2, CRYBG2, CSAD,
CTAGE8, CTNNBIP1, CTNND1, CTTN, CWC25, CXXC1, CYB5R1, CYB5R2, CYP27C1, CYP2C9, CYP2D7, CYP2W1, CYP39A1, CYP3A5, CYP4B1, CYP4F12, CYP4Z1, CYTH2, D2HGDH, DAAM1, DALRD3, DCAF15, DCAF4, DCST1, DCST2,
DDR1, DDRGK1, DDX11, DDX3Y, DDX55, DEFA1, DENND2C, DGCR6L, DGCR8, DGKA, DGKQ, DHCR24, DHPS, DHX34, DIS3L2, DLG5, DLL1, DMKN, DMPK, DNAH11, DNAH17, DNAJA4, DNAJB2, DNAJC17, DNM2,
DNMBP, DNMT3B, DOCK1, DOCK6, DOT1L, DPEP3, DPH1, DPP6, DPP7, DPP9, DRC4, DSC3, DSG1, DSPP, DTX2, DUOX1, DUOX2, DUOXA1, DUS1L, DUS3L, DVL1, DYNC1LI2, DZIP1L, E4F1, ECHDC2,
EDAR, EEF2K, EFNA1, EFNA3, EFS, EGFL8, EGFR, EGLN3, EHMT1, ELL3, ELMO3, EMP2, ENGASE, ENOSF1, ENTREP1, EPB41L4A, EPB41L4B, EPB41L5, EPHA2, EPHB1, EPHB6, EPHX2, EPN2, EPPK1, EPS15L1,
EPS8L1, EPS8L2, ERBB2, ERBB3, ERBB4, ERCC1, ERICH5, ESPN, ESRP1, ESRP2, ESYT3, EVI5L, EVPL, EVPLL, EXD3, EXOC6B, EXPH5, EYA2, EZR, FA2H, FAF1, FAM153A, FAM156B, FAM193B, FAM219A,
FAM221A, FAM227A, FAM50A, FAM90A12, FAM90A23, FAM90A24, FANCC, FANCE, FARP2, FAT2, FBF1, FBRSL1, FBXO31, FBXO44, FBXW7, FERMT1, FGA, FGB, FGFR2, FGFR3, FHIP1A, FHIP1B, FHIP2B, FLII, FLNB,
FMN1, FNBP4, FOS, FOSB, FOSL2, FOXD4L1, FOXD4L3, FOXN1, FOXN3, FOXN4, FOXP2, FRMD4A, FSCN2, FSHR, FTCD, FYCO1, FZR1, GABBR1, GABRE, GABRP, GALNS, GALT, GAN, GAS2L1, GATA3,
GATM, GCGR, GDPD2, GEMIN4, GFUS, GGA1, GGT6, GIGYF1, GIPC1, GLE1, GMNN, GNRH1, GOLGA1, GOLGA4, GOLGA6A, GOLGA6L9, GOLGA7B, GOLGA8A, GOLGA8B, GOLGA8N, GOLGA8O, GOLGA8Q, GON4L, GPC1, GPC2,
GPHN, GPR149, GPRIN1, GPT, GPT2, GRAMD1C, GRAMD4, GRB7, GRHL1, GRHL2, GRHL3, GRIPAP1, GRTP1, GSDMB, GSDMC, GSE1, GSTA3, GSTA4, GSTM2, GTF2I, GTF2IRD1, GTF2IRD2B, GTPBP6, GUCY2C, GUK1,
H2AC19, HAGH, HAUS7, HDAC10, HDGFL2, HECTD3, HECTD4, HELT, HERC3, HGS, HIP1R, HIVEP3, HOOK1, HOOK2, HORMAD1, HOXA5, HOXA6, HOXA9, HOXC5, HR, HRAS, HS3ST6, HSD11B2, HSD17B4, HSF1,
HSF4, HSPA4L, HYI, ICA1, ID4, IFFO2, IFNLR1, IGFL2, IGSF9, IGSF9B, IKBKB, IKBKG, IL11RA, IL17RC, IL17RE, IL1RN, IL20RA, IL20RB, IL22RA1, IL34, IL36R, ILF3, ILKAP, IMPA2, INAVA,
INF2, ING5, INO80B, INO80E, INPP5E, INSYN1, INTS1, INTS11, INTS3, IPPK, IQCE, IQGAP3, IRF6, IRX4, ITGB4, ITPR2, ITPR3, ITPRID2, JAG2, JMJD7, JMJD7-PLA2G4B, KAT2A, KATNB1, KATNIP, KCNJ18,
KCNK5, KCTD15, KDELR2, KDM6B, KHDC4, KIF27, KIFC2, KIFC3, KLC3, KLF4, KLF5, KLF8, KLK14, KLRF2, KLRG2, KMT2B, KMT2C, KMT5C, KRI1, KRT1, KRT10, KRT15, KRT23, KRT36, KRT77,
KRT80, KRTAP10-11, KSR1, KY, L3MBTL1, L3MBTL4, LAD1, LAMA4, LAMA5, LAMB4, LARGE2, LDB2, LDLR, LDLRAD3, LENG8, LFNG, LGALS12, LGALS7B, LGALSL, LIMK2, LIN37, LIN7B, LLGL2, LMF1, LMNTD2,
LMO7, LMTK1, LOC102724428, LONRF1, LPIN3, LRCH4, LRIG1, LRRC1, LRRC37A2, LRRC45, LRRC56, LRSAM1, LSP1, LTB4R2, LUC7L, LUC7L3, LY6G5B, LYNX1, LYNX1-SLURP2, LYPD6B, MAB21L4, MACF1, MACROD1, MACROD2, MAD1L1,
MAF, MAGI1, MAN2C1, MAP2K7, MAP3K6, MAPK13, MAPK15, MAPK8IP3, MAPKAPK5, MAPKBP1, MAPRE3, MARK2, MARK4, MAT1A, MATCAP2, MBD1, MBTD1, MCC, MCF2L, MDGA1, MDN1, MED25, MEGF6, METTL17, MFN2,
MFSD2A, MGAT4B, MICAL2, MICALL1, MICALL2, MIDEAS, MIGA2, MINK1, MIPEP, MISP3, MKNK2, MKS1, MLXIP, MMACHC, MMP28, MMS19, MNMIP1, MNT, MORN1, MOV10, MPP2, MPP7, MPPED1, MRNIP, MROH1,
MSL1, MST1R, MTA1, MTG1, MTMR11, MTSS1, MTSS2, MUC2, MUC4, MUC5B, MVK, MYBBP1A, MYH14, MYH3, MYO18A, MYO19, MYO3A, MYO5B, MYO6, MYOM2, N4BP3, NANOGP8, NAT9, NBEAL2, NBPF10,
NBPF11, NBPF12, NBPF14, NBPF19, NCAPH2, NCBP3, NCS1, NDE1, NDFIP2, NDRG1, NEB, NEBL, NECTIN1, NECTIN4, NEDD8-MDP1, NEIL1, NEK8, NEURL4, NFKBIZ, NGEF, NHSL3, NISCH, NLRP1, NOC2L, NOL12,
NOL3, NOTUM, NOX1, NPAS2, NPHP4, NPIPA2, NPIPA3, NPIPA9, NPM2, NPY4R2, NR1D1, NRBP2, NSMF, NUP62CL, NVL, OBP2A, OBSL1, ODAD1, OPLAH, OR2T5, OSBPL2, OSBPL5, OSBPL6, OVCH2, PABIR2,
PABPN1, PALMD, PAMR1, PAPLN, PARD3, PARD6G, PARP6, PATJ, PAWR, PAX6, PAXBP1, PAXX, PCGF3, PCLO, PCNT, PCP2, PDE4D, PDPK1, PDZD2, PDZD4, PDZD7, PER1, PER2, PGAP1, PGLYRP3,
PHLDB3, PHRF1, PHYHD1, PHYHIP, PIAS3, PICK1, PIK3C2B, PIK3C2G, PITPNM3, PKD1, PKP1, PKP3, PLA2G4B, PLA2G4E, PLA2G4F, PLA2G6, PLCB3, PLCH2, PLD2, PLEKHA7, PLEKHG4, PLEKHG5, PLEKHG6, PLEKHH1, PLEKHN1,
PLGLB2, PLPP2, PLXNA3, PLXNB1, PLXNB2, PLXNB3, PNKP, PNLIP, PNN, PNPLA1, PNPLA3, PNPLA7, POF1B, POLE, POLR3E, POU2F3, PPAN-P2RY11, PPFIA3, PPFIA4, PPFIBP1, PPIP5K1, PPL, PPM1J, PPOX, PPP1R12C,
PPP1R13L, PPP1R14C, PPP1R14D, PPP1R16A, PPP1R37, PPP2R2C, PPP2R3A, PPP2R3B, PPP6R2, PPT2, PRDM15, PRICKLE4, PRKCSH, PRKCZ, PRKN, PRKRIP1, PRNP, PRODH, PROM2, PRPF40B, PRR12, PRR15L, PRR5-ARHGAP8, PRRC2B, PSCA,
PSME3IP1, PSPC1, PTGS1, PTK6, PTMS, PTPN13, PTPN20, PTPN21, PTPN23, PTPN3, PTPRF, QTRT1, RAB11FIP3, RAB11FIP4, RAB40C, RABEP2, RABL2A, RABL2B, RALGDS, RALGPS1, RANGAP1, RAPGEF4, RAPGEFL1, RBBP8NL, RBM19,
RBM39, RBM6, RCOR3, RDH13, REC8, RECQL5, REEP4, REPS1, REXO1, RFX2, RGL2, RGPD6, RGS12, RHBDF1, RHOT2, RHPN1, RIC3, RIPK4, RMND5B, RNF212, RNF227, RNF43, RORA, RORC, RPH3AL,
RPS4Y1, RPS6KA6, RPS6KB2, RPTN, RRP12, RRP1B, RSPH1, RSRC2, RTEL1, RTKN, RUSC1, RXRA, SACK1B, SACK1E, SACK1H, SAFB, SAFB2, SAPCD1, SARS2, SBF1, SCAPER, SCEL, SCNN1A, SCNN1B, SCNN1G,
SCRIB, SEC31B, SECISBP2, SELENOW, SEMA3F, SEMA4A, SEPTIN5, SEPTIN8, SERPINA12, SERPINA9, SF3A2, SFPQ, SGK3, SGSM1, SGSM2, SH2B1, SH2D3A, SH3BP2, SH3GL1, SH3GLB2, SH3RF2, SH3YL1, SHC2, SHLD2, SIN3B,
SIPA1L3, SIRT7, SLC16A10, SLC22A15, SLC25A10, SLC26A5, SLC27A4, SLC2A1, SLC2A4RG, SLC39A11, SLC47A1, SLC4A11, SLC4A5, SLC6A9, SLC9A2, SLC9A4, SMARCA4, SMARCC2, SMG1, SMG5, SMPD2, SMURF1, SNAPC4, SNRNP70, SNX21,
SOX21, SOX5, SOX6, SP8, SPATA18, SPATA31A7, SPDYE18, SPG7, SPINK1, SPINK5, SPINT1, SPMAP2, SPPL2B, SPRED3, SPSB3, SPTAN1, SPTBN2, SPTBN5, SREBF2, SRGAP2, SRRM2, SRRT, SRSF1, SRSF11, SRSF5,
SS18L1, SSBP2, SSH3, ST14, ST6GALNAC2, STAP2, STARD3, STARD5, STAT6, STK4, STPG4, STRC, STX16, STX1B, STX4, STXBP2, STXBP5, SUN1, SYMPK, SYNE1, SYNE2, SYT17, SYT8, SYTL1, TACC2,
TAF1C, TAFAZZIN, TANC1, TBATA, TBC1D17, TBC1D2, TBC1D3B, TBC1D3I, TBC1D3L, TCEA3, TCHP, TEAD3, TEC, TECR, TEDC1, TELO2, TENT5B, TEPSIN, TET3, TFAP2A, TFAP2C, TFCP2L1, TG, TGM5, TH,
THOC1, TJP3, TMEM132B, TMEM134, TMEM154, TMEM184A, TMEM237, TMEM254, TMEM259, TMEM40, TMEM43, TMEM59L, TMEM63B, TNFRSF19, TNFRSF25, TNK2, TNNI2, TNNT1, TNNT2, TNNT3, TNS4, TOGARAM2, TOM1L2, TOP6BL, TP63,
TPCN2, TPPP3, TPRG1, TRAK1, TRAPPC14, TRIM29, TRIM39-RPP21, TRIM41, TRIM66, TRIM7, TRIOBP, TRIT1, TRPM4, TRPV3, TRPV4, TRPV6, TSC1, TSC2, TSEN54, TSNARE1, TTC12, TTC22, TTC31, TTLL3, TTLL4,
TUBGCP6, TUFT1, TUT4, TUT7, TYRO3, UBAC1, UBN2, UCKL1, ULK1, ULK3, UNC13B, UNKL, USF2, USP17L11, USP36, USP40, USP54, UTY, VANGL2, VAX2, VCX3A, VDR, VEGFA, VIPR1, VPS13A,
VPS13D, VPS36, VTI1A, WASHC1, WDFY2, WDR59, WDR62, WDR72, WEE1, WFDC5, WHRN, WNK2, WNT16, WNT2B, WNT3, WNT4, WNT7B, WWC1, XDH, XPC, YBX2, YBX3, YJU2B, ZBTB16, ZC2HC1A,
ZDHHC11, ZDHHC11B, ZFPM1, ZFY, ZKSCAN1, ZNF135, ZNF185, ZNF212, ZNF335, ZNF385A, ZNF446, ZNF512B, ZNF577, ZNF593OS, ZNF598, ZNF692, ZNF783, ZNG1C, ZNG1E, ZNG1F, ZRANB2, ZSCAN18, ZSWIM8

Set: GSE193351 1 V 0 RUXOLITINIB HUMAN
Study: GSE193351
